Organism: Homo sapiens
Source: Harmonizome dataset Sci-Plex Drug Perturbation Signatures
Set type: drug perturbation
Association: gene-drug perturbation associations by differential expression of gene following drug perturbation
Measurement: gene expression by RNA-seq

Increased expression (500):
MDM2, PPM1D, SYTL2, TANC2, SEMA3C, PTPRK, INPP4B, GNAS, KRT19, DTNA, PAPSS2, KIAA1217, NEBL, RPL15, ATXN1, GAPDH, MAP4, SULF2, TUBA1B, RPS2, CALCR, ARL15, CCND1, PSMD6, AKAP13,
CDPF1, ZKSCAN1, ELOF1, PABPC1, IMMP2L, FUT8, RPL8, NFAT5, RPS16, SPATS2L, FOXO3, MSI2, RPL10A, ERC2, SKIL, TMSB10, ZNRF1, ASCC3, DNMBP, SYT1, RHOD, SMAD3, RSL1D1, RPS24, TRAPPC9,
UBE4B, PKN2, SMURF2, RPS29, APPBP2, MARK3, TPD52, MBNL1, EEF1A2, CFAP97D1, ATP9A, CTSD, RPL38, RPL13A, PEAK1, FTH1, RPS6, UBR4, TRIM56, GPHN, RAB31, HDGFL3, FLNA, PLXNA4, RPL27A,
VPS72, RPL11, PAPOLA, MRTFA, RPS18, FRMD5, RPS5, PTBP3, ZNF217, GSK3B, PAWR, RALGAPA1, TAOK3, CXXC5, MTDH, KDM4C, WDFY3, BMPR2, NHS, ABAT, RPL35, MACC1, ASAP1, PACS1, BCL2L1,
ENAH, NHERF1, MRPL13, LCOR, CELF1, RPL7L1, RPL6, POTEF, TRIO, MED13, TTC3, SPIRE1, SPPL3, MYO1B, KRT8, CMYA5, MPP2, ZNF609, UBL4A, RPL18A, NUFIP2, GAPVD1, FBXW11, APBB2, GREB1,
COG5, FOXK1, RGS6, ARHGEF3, YME1L1, ARFGEF2, UIMC1, TYW1, TNRC18, KDM5B, CLMB, GPRC5A, HSP90AB1, ARID4B, PCDH7, RNF19A, TPD52L1, VGLL4, ADGRG6, SAP30BP, GIPC1, FBXO22, MARVELD2, NFATC3, HLCS,
SLC7A2, AGAP1, HIPK2, ADGRV1, CSDE1, S100A10, NRP1, RNF103-CHMP3, CUX1, RAB3D, DSPP, TRAF3, ZNF680, LARP4, SQSTM1, MED13L, PHPT1, TMEM131L, ACTG1, TRIM33, UBE2H, TET3, LMNA, MCC, ACBD6,
SCD5, ERGIC1, PKM, TMEM164, ARIH1, TSPAN15, ATXN7, RPSA, JMJD1C, CCDC83, FNDC3B, SEC13, CLEC16A, TOP2B, PTPRE, PKP4, PGR, WAC, RBM6, RNASE1, RPL37A, NPAS3, PCLO, CAPN2, CA12,
RPN2, ANKRD28, ADNP, FOXA1, PFN1, PTEN, CHCHD2, UBE2D2, TMEM144, PXDN, ADAM17, MTA3, CTNNA1, DDB2, NAP1L1, NPM1, MAPK6, RPS8, GTF2I, RFX7, NRF1, KDM2A, BICD1, CDYL2, NHSL1,
TIAM2, OSBPL9, ABCA12, CASK, SOX4, STK10, ARHGAP12, RAB1A, ZC3HAV1, TKT, PIP5K1A, DCLK1, RPS23, KDM6A, PRKX, CC2D1A, KMT2A, TMEM117, RPS15, REV3L, PTPRG, S100A11, NAV2, CMBL, MON2,
ZMAT3, TJP1, ACBD3, TLE3, XKR6, SPATS2, ACTN1, EEF1B2, MICU1, TMSB4X, SCRN1, CAPN8, FAR1, CCT5, MYH14, GBE1, UBA52, REST, PTPN11, PALLD, PARP4, TMEM150C, ENO1, CDC14A, TOR1AIP2,
CAMSAP2, RTN4, MANBA, PDLIM5, ERRFI1, RPS19, MYO5A, TRIP11, WDR43, MGAT5, RBM14-RBM4, KIAA1191, MAX, LARP4B, HSDL2, RPL27, IFT43, RPL35A, KTN1, PDS5A, DDI2, RPS3, STOX2, RPS4X, LYPD6B,
DCP2, PACS2, MAP4K3, EGR1, RBM47, RALGPS1, ABI2, IARS1, RPLP2, TTC17, CHURC1, LRBA, LOC112694756, KYNU, RPL7, SNX14, CCDC186, STX16, TTPAL, ITGAV, HDAC8, YWHAB, LDLRAD4, LRP10, SSH2,
RSL24D1, MARCHF6, FAU, TDG, RBM3, CSRP1, PRKCE, TTLL10, SETD7, FOXO1, NLK, HSPB1, MPRIP, RBMS1, SIDT1, ETNK1, CCDC137, PGCKA1, SARS2, ASB8, ULK1, LRP5, LPIN1, NACC2, NEK7,
LMTK2, ITPRID2, SF3B1, MAML3, RAD23B, SUSD6, MIB1, ANO6, FOSL2, FASN, CALM1, RAB11FIP1, SCAPER, DLGAP4, SH3RF1, SAMD4A, DYM, MAP3K20, FBXL17, RB1, RPL23, ROBO1, TANC1, ANAPC11, DSTN,
N4BP2L2, CABLES1, MRC2, VEZF1, CAMK2G, REEP3, MAPK10, DOCK1, PKN1, PRKAR2A, FOSL1, MPG, ZMIZ1, KMT5B, ANKRD11, CASTOR2, ALDH7A1, KMT2E, SMIM44, NEMF, COBLL1, ZNF251, SCAF8, SLC4A7, PPP1CB,
VWA8, NUBPL, NOTCH3, COL4A5, ANXA2, UGDH, EHMT1, TMPRSS4, NECAB1, BABAM2, CREBBP, PDCD6, TRAK1, ZNF407, PROC, SLCO3A1, ZFP36L2, UBE2I, TLE5, PUM1, GDNF, TASOR2, TXNRD1, YIPF5, SERF2,
PRKAR1A, TSC22D1, STAU1, GPX4, PTP4A2, DCAF7, CAP1, COG8, DIP2B, KAZN, UBE4A, TM7SF3, BRD1, MEIS1, PLCB4, HSPA4, CCNL1, MDGA2, RPS12, FNBP1, KCNH8, KIF5B, MXD4, KIAA0513, AAK1,
SLX9, KCTD10, MTPN, ECPAS, PRSS8, ULK2, RGS22, RNF114, ASAP2, WWC2, CUEDC1, MGLL, RPL21, ABCC3, LEKR1, PIAS1, SH3KBP1, STAM2, FRS2, RABGAP1, NDUFAF6, PPM1L, CTTNBP2NL, PPM1A, BRAF,
NPLOC4, ACER2, OLA1, MAP3K7, RAD23A, ZNFX1, ATP11C, MAVS, SEPTIN9, TOR1B, GAREM1, NPEPPS, ARID3A, CHD4, PCNX2, DNM1L, SESN2, IDS, IP6K1, CDC42BPA, AXIN1, BTBD10, SDC4, EPB41L1, HM13

Decreased expression (500):
SLC39A6, EVL, GFRA1, TFF1, BRIP1, IFI6, SCD, MALRD1, SYNE2, ESR1, EMP2, MKI67, LARGE1, LRP1B, LDLR, ATAD2, SLC24A3, IQGAP1, GPC6, RMND1, PLXDC2, DSCAM, ELAPOR1, LLGL2, TRIM37,
NCOA3, ASPM, TUBD1, LY6E, BIRC6, SKA2, CTNND2, CLDN3, ERBB4, HSP90B1, BRCA1, ADAMTS19, PARD6B, IGF1R, ANK3, NRIP1, JARID2, TMCC1, BCAS3, DCDC2, BCL2, KPNA2, ATP2B1, TPX2, ACSL3,
VPS13B, PARD3, NSMCE2, SRPK2, SYNGR2, THSD4, SRSF4, CENPF, ALCAM, ANKRD17, CLIC4, EIF4G3, PRKDC, NSD2, RNF213, MAP3K2, FZR1, ADCY1, RPS6KB1, UBC, ARFGEF3, AURKA, ADCY9, TPR, TACC1,
TPM4, TBC1D5, SACK1B, SND1, SLC1A5, PLCB1, TOP6BL, SGCG, GPATCH8, LAMP2, CCSER1, SDK1, NUCKS1, TMBIM6, KNTC1, ERBB3, SLF2, ELP2, SMARCC2, FANCA, PDE8A, SEC11A, ZNRF3, TFF3, LMBR1,
MYBL1, KAT6B, DHCR7, TLE1, C21orf58, LGALS3BP, RPL4, HEATR5B, NCKAP5, DNAJC1, PBX3, TMPO, TCF7L2, HMCN1, NR6A1, EEF2, NPDC1, KDM3B, DENR, FAM222B, LMAN2, NCAM2, RPL30, MREG, SMARCC1,
TTC39A, VMP1, ATP1B1, COX6C, CHD9, NECTIN2, ITPR2, KIF4A, STAT1, PRC1, CELSR2, PLEC, IGFBP5, BSG, PMEPA1, NFIB, KIF20B, SVIL, KPNB1, ATRNL1, MIS18BP1, RMND5B, FNBP4, SRGAP1, PRR11,
CSAD, UBN2, DERL1, MACROD2, SYCP2, RPRD2, MYCBP2, GLG1, BPTF, SPOPL, PIEZO1, ITGB4, TXNIP, BRWD1, WWOX, NR3C1, FANCI, SLC31A1, SREBF2, SOS1, EPB41L5, SDCCAG8, FDPS, ICA1, FAM174B,
RABGAP1L, GOLPH3, GATA3, PPP1R12B, RASSF8, FAF1, SFXN2, BAG6, SHROOM3, SETD1B, ASH1L, SCUBE2, SSR2, GALNT11, NCAPD2, MYL12A, CDK5RAP2, CAPZB, ARL3, PDZRN3, PHGDH, PACSIN2, SAPCD2, HUWE1, SLC39A1,
XBP1, IQANK1, ARID1B, ENOSF1, LMNB2, NRDC, MTG2, SLC38A1, RGS3, SEC16A, ZZZ3, PITPNA, GLYR1, NR2F2, RCOR1, TUBB4B, AKAP9, ABCC5, TTC28, SYT10, MYO9A, DHRS7B, ASXL1, WWP1, KRT18,
ANLN, H1-10, IFITM3, IGFBP4, SSR1, HID1, RFWD3, CALR, ARHGAP35, STK11, POLR2A, TMEM59, CHD3, RNASE12, SGMS1, ZNF106, CLPX, PTPRF, CBX5, VASP, BRCA2, REV1, CLDN4, PPP6R3, ERP29,
HDLBP, CTBP2, RBL2, ATG7, MAGT1, SPPL2A, DIS3L, UTRN, TMTC2, PPP6R2, ZC3H7A, NUP98, ZNF644, ARSG, PPP1CA, SMAD2, UBE2V2, NCOR1, NTN1, UBXN7, DEK, CDV3, MTHFD1, RALY, TMEM132A,
ZNF398, CDT1, PRUNE1, TRPM7, WDR62, LITAF, OS9, MAP3K5, CPEB3, GSE1, TPM3, SLC25A2, PPM1H, PLEKHA6, CYBA, LIN52, C1orf21, GRHL2, IDH2, SUB1, ETFA, AGPAT3, CCDC7, THRB, DHX9,
TPBG, HPCAL1, PI4KB, MCM4, CYBC1, SGO2, SLC39A10, PPP6C, BCLAF1, AHNAK, G6PC3, SLC19A2, COL5A1, SHLD2, NFATC2IP, FCHSD2, CSTF1, SLC25A25, POLR3E, CAMKMT, XYLT1, COX4I1, KIAA1958, TUBB, UBE3C,
TOP2A, F11R, CRIM1, METTL16, TIAM1, ITSN2, ASF1B, AARS1, ENTREP1, HLA-E, UBE3A, FAM234A, MPHOSPH8, ARRDC4, JUP, ZNF236, SUMF2, SCMH1, TMEM245, TAF1B, TFRC, ZZEF1, CNBP, TNPO3, CFAP44,
SLC75A1, ELOVL1, RALGPS2, ATP1A4, RAPGEF5, RPAP3, CHLSN, SNRNP40, NAA25, HACD3, AK1, CANT1, UBE2E1, SRRM1, XPR1, FMN1, STX8, SHMT1, CMTM8, PCBP3, TTF2, CENPE, PRKCI, NPC2, CARNMT1,
ATXN2, ACACA, NEMP1, SPINT2, CD47, LPCAT1, IRS1, EPC1, ZDHHC12, RAD21, AGFG1, APMAP, G3BP1, SMPD4, ABR, SLC4A10, AMFR, IPO9, DOCK6, DNAJC2, NUDC, GOPC, ANAPC5, PARP14, BOD1L1,
FBXW4, ATM, CDC42BPB, POLA2, SLMAP, DNAJC8, DEPDC1B, ARL5B, HECTD4, EXD3, TBL1XR1, ANKS1B, CYTH1, STK24, SKP1, SUPT5H, DDX1, PLXND1, ISG15, GPATCH2, DNA2, RAB21, DGKE, RBBP8, PAF1,
NTMT1, EP300, RHOA, ENPP1, BCAP31, PFKFB3, SACK1H, PIK3R1, DHX15, RTN4RL1, DMXL2, SREK1, LRIG1, PCMTD2, RMDN3, ORC5, CACNG4, ADI1, UQCRC1, ATE1, UBE2J2, EYA3, MASTL, ZNF804B, KCNK1,
FOXN3, SORT1, SMC3, CEP170, TRAP1, TSC2, VCL, RAD18, NUP88, GALNTL6, DYNC2I2, CLIC1, CDC27, WDR33, NBEAL1, LSR, NR2C2, PPP2R2D, EEIG2, COLGALT1, BRAT1, FAF2, EP400, PTDSS1, FLII,
UCP2, SETD5, DNAAF9, HSP90AA1, TLK2, CHEK2, ZYG11A, MAP4K4, WDPCP, ZNF627, HDAC4, CPLANE1, CSTF3, ZC3H8, SLC6A14, HCFC1, ITGB5, ZNRF2, EDF1, NAPEPLD, GNA14, SMCHD1, PTPRJ, LGR4, GMPS

Set: MCF7_SNS-314 Mesylate_1µM_24h
SNS-314 Mesylate 1µM perturbation in MCF7 cell line at 24h timepoint (Sci-Plex)
